Gene list: CXCR2 knockdown 96h HCC515
Species: Homo sapiens
Database: Enrichr library L1000 Kinase and GPCR Perturbations
Set type: genes differentially expressed after knockdown, knockout, mutation or overexpression of the named gene
Resource: https://clue.io/

Up-regulated or higher (300):
AAMDC AATF ACBD4 ACOX3 ACTG1 ACTR3 ACVRL1 ADAM3A ADH1A ADK ADRA2C ALDH3A1 ALX4 AMOT ANKFY1 ANKMY1 ANP32CP AP1B1 AP5Z1 APEH ARF1 ARK2N ARL3 ASAP2 ATG9A
ATRX AVPR1B BCAS3 BET1L BTK C10orf95 C14ORF56 C2CD2L CAPN10 CCDC106 CCNB1IP1 CCR8 CD33 CD5 CD52 CDK6 CDX1 CEACAM21 CEACAM5 CENPA CHRND CMKLR2 COPA COX10 CRCP
CRNKL1 CSTA CYP46A1 DCLK2 DEF6 DFFB DGCR6L DHFR DHRS12 DIPK2B DLAT DNAJA2 DPY19L2P2 DUSP13B DVL3 DYRK3 EDN2 EED EEF2KMT EIF2AK1 EIF2B4 EIF4G2 EIPR1 ELAVL1 ENDOD1
EPHB3 EVL FAM182B FBXO22 FCGBP FCGR1A FDFT1 FH FLJ20712 FN3K FOSB GABRG2 GDNF GGA3 GGPS1 GLI2 GLP2R GNAI2 GNAL GPAA1 GPC1 GPR12 GREB1L GRIN2A GVINP1
HERC2P3 HERC6 HIC2 HLA-DMA HMGCR HMMR HNF4A HNRNPK HOXA5 HOXB9 HOXD9 HRH2 HS6ST1 ID2B IER5 IKZF1 IKZF4 ILF3 ITFG2 ITGA9 ITGB1 IVD KIAA0509 KIDINS220 KIF1C
KLF9 LEFTY2 LILRA4 LILRP2 LMTK2 LOC100129361 LOC100130741 LOC100131532 LOC100287590 LOC100294145 LRRC36 LRRN2 LUZP2 LZTS1 MAP2K2 MAP3K13 MAP3K14 MAP3K4 MAPK8IP1 MAST3 MATN1 MATN3 MBTPS1 METTL25B MGAT3
MORF4L1 MPI MRM2 MRNIP MRPS14 MRPS2 MSH3 MTA1 MTREX MUSK MYBBP1A MYEF2 MYL5 MYL7 MZF1 N4BP2L1 NAGK NANS NEURL1 NFYC NIPBL NLGN1 NOCT NPM1 NR2C2
NRIP2 NTN1 NUDT13 NXPH4 OBSCN OSBPL7 OXCT1 OXSR1 P2RX3 PANK2 PARVB PDAP1 PDK2 PECAM1 PER2 PEX1 PEX3 PGK2 PHKA2 PIAS2 PKD1P1 PKNOX2 PLCH1 PML PMS2P2
PMS2P3 PMS2P5 PNRC1 POLR1D POLR2E POT1 PPARA PPARG PPIEL PPM1F PPP2R1A PPP6C PRM1 PSD4 PTGS2 PTPN21 PTPN7 PUDP PVT1 PWAR5 RAB7A RALGDS RECQL5 RELA RFC2
RFPL2 RIN3 RLBP1 RNASET2 RNF44 RPS27 RRAS SAMD9 SCN2B SERBP1 SIGMAR1 SIRT5 SLC12A4 SLC12A7 SLC18A2 SLC1A4 SLC25A10 SLC25A40 SLC39A9 SLC8B1 SMARCA4 SMC5 SMUG1 SPACA1 SPACA9
SPATA1 SPI1 SPPL2B SPTBN5 SRPK3 SSTR3 STAT5A STUM TAS2R9 TBC1D29P TBCD TBX5 TCP10L TECR THBS2 TLE5 TMEM185B TNFRSF1B TNK2 TNNI3K TOR3A TP53 TRIM29 TRIM3 TUBA3C
TUBG2 UBA7 UBAP2L UBE2D4 UBXN6 UFD1 UMPS USP9X VPS39 VPS4A WWC1 XAB2 XRCC5 XYLT2 ZBTB18 ZDHHC3 ZFAND3 ZFP64 ZFX ZMAT5 ZNF197 ZNF280A ZNF580 ZNF669 ZNF710

Down-regulated or lower (300):
ABCA4, ABCG5, ABT1, ACVR2B, ADAMTS7, ADARB1, ADCY9, ADGRE3, ADGRG6, ADPGK, AKAP9, ALOX12, ALOX5, ANKEF1, ANKRD26, AP3S1, APBB3, ARHGEF12, ARID1A, ARNT, ASF1A, ATF7IP, ATG13, ATG5, ATP12A,
AUNIP, AZU1, BARX1, BCL2L11, BCL9, BEGAIN, BMX, BNIP1, C10orf88, C6orf47, CABP5, CALB2, CAPN6, CCDC87, CDC25A, CDC27, CDC34, CDH13, CDK13, CENPC, CFAP74, CHRNB3, CHRNE, CHST11, CKS1B,
CLEC1A, CLPS, CMA1, COX7A2, CRHR1, CRYZ, CSRP1, CTBP1, CTLA4, CYLC1, CYP7B1, DGAT1, DICER1, DKFZP434A062, DNAJB14, DNAJC8, DNMT1, DNMT3A, DOP1A, DPF1, EDEM2, EDRF1, EGLN3, ELF2, EMILIN2,
EPAS1, ERCC3, ERP29, EXO5, EXTL1, FABP2, FANCL, FBXO11, FHL2, FNTA, FOXB1, FOXJ3, GABARAPL3, GAL, GCHFR, GCKR, GNAI3, GNAT3, GNB5, GNS, GPATCH4, GPR137B, GRN, GSN-AS1, GSTCD,
GSTM2, GTF2H2B, GTF3C4, GZMA, HACD3, HLA-G, HLCS, HOXD13, HSPA4, HTR1D, IER3, IFT38, IGF2BP3, IL22, INE1, INPP5B, INSL5, INTS7, JAK1, JAK2, KDM4A, KDM4D, KDM5B, KDM7A, KIAA0408,
KIR2DS5, KISS1, KLF17P1, KLHL18, KNTC1, KREMEN2, KRT36, KRT84, LAPTM5, LCOR, LFNG, LINC03124, LOC100507284, LOC220077, LOC282997, LOC441601, LSM3, MAB21L4, MAGEC3, MAP2K7, MAP3K20, MAPK13, MAPK1IP1L, MAS1, MCTP1,
MECOM, MIA2, MICU1, MIER2, MIF, MIS12, MLLT1, MOS, MUL1, MYCN, MYH4, MYNN, MYO10, NCBP3, NEK4, NIN, NOP16, NOS3, NPBWR2, NRDE2, NRF1, NRIP3, NRP2, NRXN3, NT5DC3,
NUDT7, NUP54, OCM2, OLA1, OR7C2, PAX8, PCBP2, PCCB, PCNX1, PDCD1, PDCD11, PDS5A, PES1, PFDN1, PGAM2, PGAP4, PHF20L1, PIWIL1, PJA1, PJA2, PLCH2, PLEKHA6, PLEKHG3, PLOD2, PLP2,
PLXDC1, POLR1HASP, POLR2H, PPAN, PRDM4, PRLR, PRM2, PSMD2, PTGER1, PTPRK, PXN, RAB30, RAB40AL, RABL6, RASA3, RBM34, RFWD3, RGCC, RIOX1, RND3, RNF185, RPL27, RPLP0, RPS23, RRP12,
S1PR2, SAMD4B, SAP30, SARDH, SCCPDH, SDHB, SECISBP2, SENP3, SFSWAP, SHC1, SIK3, SIRT4, SLC13A2, SLC15A1, SLC35D1, SLC3A1, SLC3A2, SLC4A1, SLCO3A1, SMCHD1, SNTG2, SOCS7, SPP2, SREK1, SRSF10,
STAMBP, STX3, SYNGR4, SYNJ1, SYT12, TACR3, TAS2R7, TBX1, TFAP2B, TGOLN2, THUMPD2, TLK2, TMEM151B, TMEM53, TNFRSF1A, TNR, TOB2, TP53AIP1, TPT1, TRAK2, TRAPPC14, TRIM33, TRIOBP, TRPC2, TSC22D2,
TTLL4, TUBB1, TUBGCP3, TXNRD1, UBE2A, UNKL, USO1, USP47, UTP25, VIM, VTN, XPA, YTHDC1, ZBTB39, ZC3H14, ZDHHC13, ZFC3H1, ZFHX3, ZHX3, ZNF257, ZNF318, ZNF337, ZNF35, ZNF391, ZNF804A
